# Ins-Gfp Hes3 Hescs H1152 GSE84325 1

Organism: Homo sapiens
Source: Enrichr library RNAseq Automatic GEO Signatures Human
Set type: genes differentially expressed between conditions of a GEO RNA-seq study

Up-regulated or higher (250):
ABCC8, AC074141.1, ACKR2, ACVR1C, ADCY1, ADCY8, ADORA2A, ADRA2A, AFP, AHR, ANXA10, APCDD1, APOA2, AQP2, ARHGAP6, ARL2-SNX15, ARRDC4, ASCL1, ASCL2, ASPH, ASXL3, ATF5, B3GALT1, BIRC3, BPIFA1,
C2CD4A, C2CD4B, C6, C7, CADPS2, CBLIF, CCK, CCL2, CCND1, CD99L2, CENPS-CORT, CFTR, CHPF2, CHST9, CLDN18, COL8A1, CORO7, CPT1A, CRIP3, CRYBB1, CSGALNACT1, CTB-63M22.1, CXCL1, CXCL12, CXCL5,
CXCL6, CXCL8, CYP1A1, DAAM2, DBI, DDC, DEPP1, DMKN, DUOX2, EBF4, EEF1E1-BLOC1S5, ELAVL2, ELMO1, EPHX1, F3, FAP, FERMT1, FFAR1, FFAR2, FOXC1, FOXJ1, G6PC2, GABRA2, GC, GCG,
GCNT1, GDA, GLP1R, GLUL, GP2, GPD1, GPR119, GPR142, GPX2, GREM2, GRIA3, GRIN3A, GUCA2A, HMGB3, HPS1, HS3ST1, HS3ST5, HS6ST3, HTR1E, IER3, IGF2, IGFBP3, IGFBP5, IGSF9, IL18R1,
IL1R1, IL32, INS, INS-IGF2, KB-1269D1.8, KCNA1, KCNJ11, KCNJ6, KCNK17, KIF19, KLF10, KRT15, LIPC, LMO2, LOXL4, LRATD1, LYZ, MAN1A1, MAPK4, MGAM2, MGST2, MLXIPL, MMP1, MNX1, MOGAT2,
MSS51, MT-ATP6, MT-ATP8, MT-CO1, MT-CO2, MT-CO3, MT-CYB, MT-ND1, MT-ND2, MT-ND3, MT-ND4, MT-ND4L, MT-ND6, MTATP6P1, MTCO1P12, MTCO1P40, MTCO2P12, MTND2P28, MTND4P12, MYBPC1, MYL9, MYO3A, NCAPD2P1, NEGR1, NEUROD1,
NFKBIZ, NOL4, NOSTRIN, NPHS2, NPPA, NR0B1, NTRK3, NTS, NUDT4, OLFM4, OPCML, OR2I1, OXTR, PCDH11X, PCDH11Y, PCP4, PCSK1, PCSK2, PDIA5, PDX1, PHLDA1, PKP1, PLCE1, PLCXD3, PPARG,
PPP1R1A, PPP3R2, PTGER3, RAB15, RABAC1, RAMP3, RBMX2, RP11-187C18.3, RP11-404K5.2, RP11-460G11.2, RP11-512M8.5, RP11-977G19.10, S1PR3, SCG2, SCGB1A1, SCN9A, SCNN1B, SDC2, SERINC2, SERPINA3, SERPINA5, SERTAD4BP, SERTM1, SFXN5, SGO2,
SIX2, SLC14A1, SLC22A8, SLC25A20, SLC25A53, SLC30A8, SLC35F4, SLC38A4, SLC4A4, SLC7A14, SMC2, SOCS3, SORD2P, SOX14, SPINK1, ST6GAL1, STAG3L2, STC1, SULT1B1, SYNDIG1L, TACR1, TCN1, TF, TIAM2, TM4SF1,
TM4SF4, TMEM132B, TMEM132D, TMEM163, TMEM236, TMEM51, TMOD1, TMSB4X, TNFRSF21, TNN, TPH1, TPPP3, TSPAN2, TTN, UBD, UCN3, UGT2A3, UGT2B15, USH2A, WARS1, XBP1, XKR4, ZACN, ZDHHC14, ZNF66

Down-regulated or lower (250):
AASS, ABCB4, AC006116.27, ADAM21, ADAMTS12, ADCYAP1R1, ADGRG1, ALDH5A1, ALDOC, ANKRD20A8P, ANKRD33, ANKRD6, AP000275.65, APLNR, ARK2C, ARL4A, ASPM, ASS1, ATP1A2, ATP1B2, ATXN1, AUTS2, BAG3, BCAT1, BEND5,
BHLHE41, BLOC1S5-TXNDC5, BMPR1B, BOC, BUB1, C1orf21, CACNG5, CAMKV, CCDC160, CCDC88B, CCNG2, CDC20, CDCA7, CDCA8, CENPF, CHRFAM7A, CHRNA4, CHST8, CIT, CKB, CLDN1, CLIC4, CLK1, CNTFR, CNTN2,
COL6A1, COL8A2, COL9A2, COLGALT2, CPLX3, CRABP1, CRB2, CRIPTO, CYP27C1, DACT1, DBP, DCLK2, DCN, DDIT3, DDIT4, DEPDC1B, DISP3, DLGAP5, DNAJA4, DNAJB1, DNMT3B, DPYD, DUSP2, EBF2, EBF3,
ECM2, EDNRB, EEF1DP2, ELN, FADS6, FAM162A, FAM181A, FAT4, FGF19, FGFR3, FNDC5, FOXB1, FOXG1, FOXN4, FSCN1, FUT3, FZD10, FZD2, FZD7, GAS6, GLI2, GOLGA8J, GPC4, GPC6, GPM6A,
GPM6B, GPR78, GPRC5B, GREB1L, GREP1, GSX1, H2AC18, HBP1, HIP1, HMGA1, HMGB2, HMMR, HSP90AA1, HSPA1A, HSPA1B, HSPA6, HSPA7, HSPH1, HTRA1, INSIG1, IRX3, IRX5, JAM2, JUND, KIF15,
KIF17, KIF26A, KIF2C, KIT, KLF15, KNDC1, LBX1, LDLRAD4, LHX6, LIX1, LRRK1, LRRN3, MAPK10, MEGF10, MKX, MN1, MRC2, MSMO1, MXD1, NCAPH, NEFM, NEUROD4, NEUROG1, NEUROG2, NFATC1,
NHLH1, NID1, NMRK2, NMU, NPPC, NPW, NR2F1, NRG1, NTRK1, NUF2, NUSAP1, OSER1, OTX2, P2RX3, P4HA1, PAX3, PAX7, PCDH18, PCDH8, PDE10A, PDK1, PDPN, PER2, PFKFB3, PHOX2B,
PIF1, PLA1A, PLEKHG4B, PMEL, PNCK, POSTN, POU3F3, POU4F3, POU5F1, PPP1R17, PRC1, PRDM12, PREX1, PREX2, PRKN, PRTG, PSTPIP1, PWP2, QKI, RAB3A, RASA3, RASD2, RBM24, RCOR2, REP15,
RFX4, RGPD1, RGS2, RHBDL3, RIPOR2, RNF175, ROBO3, RP11-178L8.4, S1PR1, SACK1D, SCRT2, SDK2, SEMA3C, SERPINH1, SFRP2, SHD, SLC7A5, SMOC2, SNCG, SNURF, SORCS2, SOX2, SOX21, SPACDR, SPDYE2B,
SPNS2, SPRY2, SQSTM1, STOX2, TCF4, TET1, TKTL1, TLX3, TMEM130, TMEM178A, TOP2A, TTYH2, UBE2F-SCLY, ULK4P1, UROC1, WIPF3, WNT7A, WNT7B, XXBAC-BPG246D15.9, ZEB2, ZIC2, ZIC3, ZIC4, ZIC5, ZNF521

Study: GSE84325
